# LJP007 A549 24H-AST1306-3.33

Organism: Homo sapiens
Source: Enrichr library LINCS L1000 Chem Pert
Set type: genes differentially expressed after treatment with a drug or compound
Resource: https://clue.io/

Up-regulated or higher (23):
STAT1 AUTS2 CXCL14 IL32 TSKU PSD3 MYL9 DEPP1 TNS3 SLC7A7 C1QB ABAT CA12 BCL3 IFI6 VSIG4 CYBA SULT1A1 VAV3 RETREG1 STAB1 TNFSF10 AIF1

Down-regulated or lower (17):
ANXA1, CD44, CXCL8, FOSL1, GRWD1, MGLL, MUC16, NPIPB3, NR4A2, PBX3, PODXL, RGCC, RGS2, RGS5, SERPINB2, WT1, ZNF331
